# estriol-7220

Organism: Homo sapiens
Source: Harmonizome dataset CMAP Signatures of Differentially Expressed Genes for Small Molecules
Set type: small molecule perturbation
Association: gene-small molecule associations by differential expression of gene following small molecule perturbation
Measurement: gene expression by microarray

Increased expression (96):
YIF1B PRO2964 MAFF ZFY LOXL3 PDK4 MRAS RAB35 ZNF286A ATPAF2 MNDA JAM3 PAPPA2 SERHL2 KCNIP1 TOP3A KRT19P2 FCMR MPP3 ZNF862 TNFRSF25 GNRHR BTRC FZD10 PTCRA
LAPTM5 A4GALT FBXW10B MGAT2 TGM2 BAX HLCS DOK1 RNF125 GLIPR1 WSCD1 GDAP1 IDI2-AS1 EPOR AMACR ZNF41 GABRQ ARHGDIA TMEM212 UBE3A BTBD7 MAPK8 CHML SNX13 DCTN1
SCGB2A2 AP4E1 MSI1 HRH2 OCA2 SERPINB9 WWOX TRIB2 SCAPER NFX1 ATP10B NOX1 ERBB2 MUSK FYB1 PTPRA PRSS16 EGR3 HFE PRF1 GNPTAB HNF1A LRRC8B UBOX5 FRMPD1
ZFYVE9 CHM COL14A1 KRT6B RB1 RFXAP VNN1 SYBU INE1 LIF H1-3 OLR1 SSX1 EVI2B KLF12 PCM1 PLK4 STK3 TMEM209 PAX5 NLE1

Decreased expression (98):
- PTPRU (protein tyrosine phosphatase receptor type U)
- APOBEC3B (apolipoprotein B mRNA editing enzyme catalytic subunit 3B)
- LGALS3BP (galectin 3 binding protein)
- LRP3 (LDL receptor related protein 3)
- TRPM4 (transient receptor potential cation channel subfamily M member 4)
- PPP4R3B (protein phosphatase 4 regulatory subunit 3B)
- ARHGAP45 (Rho GTPase activating protein 45)
- COL4A5 (collagen type IV alpha 5 chain)
- RAB5B (RAB5B, member RAS oncogene family)
- ALPK1 (alpha kinase 1)
- SKA1 (spindle and kinetochore associated complex subunit 1)
- ADGRG6 (adhesion G protein-coupled receptor G6)
- DHX35 (DEAH-box helicase 35)
- CLSTN1 (calsyntenin 1)
- LHX6 (LIM homeobox 6)
- MICALL2 (MICAL like 2)
- CHST11 (carbohydrate sulfotransferase 11)
- PPP1R13L (protein phosphatase 1 regulatory subunit 13 like)
- TRAPPC11 (trafficking protein particle complex subunit 11)
- MYO1E (myosin IE)
- LHFPL2 (LHFPL tetraspan subfamily member 2)
- SMPD2 (sphingomyelin phosphodiesterase 2)
- NDUFAF7 (NADH:ubiquinone oxidoreductase complex assembly factor 7)
- OSGEPL1 (O-sialoglycoprotein endopeptidase like 1)
- COBL (cordon-bleu WH2 repeat protein)
- RHBDF2 (rhomboid 5 homolog 2)
- CLN6 (CLN6 transmembrane ER protein)
- RECQL4 (RecQ like helicase 4)
- FHOD1 (formin homology 2 domain containing 1)
- PRRG2 (proline rich and Gla domain 2)
- ZMAT5 (zinc finger matrin-type 5)
- SLC9A1 (solute carrier family 9 member A1)
- CRY1 (cryptochrome circadian regulator 1)
- ZBTB6 (zinc finger and BTB domain containing 6)
- SLC12A9 (solute carrier family 12 member 9)
- MAST3 (microtubule associated serine/threonine kinase 3)
- OPA3 (outer mitochondrial membrane lipid metabolism regulator OPA3)
- CTNNBIP1 (catenin beta interacting protein 1)
- ATAD5 (ATPase family AAA domain containing 5)
- GAA (alpha glucosidase)
- IL4R (interleukin 4 receptor)
- HAUS6 (HAUS augmin like complex subunit 6)
- LRP6 (LDL receptor related protein 6)
- LOC730101 (uncharacterized LOC730101)
- FAAP100 (FA core complex associated protein 100)
- LAMA3 (laminin subunit alpha 3)
- SLC68A1 (solute carrier family 68 member 1)
- FBXL15 (F-box and leucine rich repeat protein 15)
- PAQR6 (progestin and adipoQ receptor family member 6)
- TDRD1 (tudor domain containing 1)
- IRX4 (iroquois homeobox 4)
- NUP42 (nucleoporin 42)
- PILRB (paired immunoglobin like type 2 receptor beta)
- MACROH2A2 (macroH2A.2 histone)
- RANBP10 (RAN binding protein 10)
- HCFC2 (host cell factor C2)
- NKAIN1 (sodium/potassium transporting ATPase interacting 1)
- NCS1 (neuronal calcium sensor 1)
- MOSPD3 (motile sperm domain containing 3)
- ADCY6 (adenylate cyclase 6)
- TIMM50 (translocase of inner mitochondrial membrane 50)
- CD302 (CD302 molecule)
- ZDHHC18 (zDHHC palmitoyltransferase 18)
- CCNT1 (cyclin T1)
- SUGP1 (SURP and G-patch domain containing 1)
- TRMU (tRNA mitochondrial 2-thiouridylase)
- TBC1D10B (TBC1 domain family member 10B)
- DNAL4 (dynein axonemal light chain 4)
- KLF7 (KLF transcription factor 7)
- ZFHX3 (zinc finger homeobox 3)
- ROM1 (retinal outer segment membrane protein 1)
- SCD5 (stearoyl-CoA desaturase 5)
- TEP1 (telomerase associated protein 1)
- RHOBTB1 (Rho related BTB domain containing 1)
- PRKX (protein kinase cAMP-dependent X-linked catalytic subunit)
- RPS6KA1 (ribosomal protein S6 kinase A1)
- RBL1 (RB transcriptional corepressor like 1)
- GATA6 (GATA binding protein 6)
- MYLIP (myosin regulatory light chain interacting protein)
- TRAPPC14 (trafficking protein particle complex subunit 14)
- RAB11FIP1 (RAB11 family interacting protein 1)
- ASAP1 (ArfGAP with SH3 domain, ankyrin repeat and PH domain 1)
- ZNF675 (zinc finger protein 675)
- TCTA (T cell leukemia translocation altered)
- MBOAT2 (membrane bound glycerophospholipid O-acyltransferase 2)
- PRSS8 (serine protease 8)
- ACTR3B (actin related protein 3B)
- C3orf52 (chromosome 3 open reading frame 52)
- RFNG (RFNG O-fucosylpeptide 3-beta-N-acetylglucosaminyltransferase)
- P2RY6 (pyrimidinergic receptor P2Y6)
- CLSPN (claspin)
- DNMT3B (DNA methyltransferase 3 beta)
- HOXC13 (homeobox C13)
- RBM23 (RNA binding motif protein 23)
- ARID3A (AT-rich interaction domain 3A)
- NACA2 (nascent polypeptide associated complex subunit alpha 2)
- GUSBP3 (GUSB pseudogene 3)
- KLHL36 (kelch like family member 36)
